Organism: Homo sapiens
Source: CM4AI KOLF21J CRISPRi Gene Perturbation Atlas, Harmonizome

Up-regulated genes (272):
ABHD16A, ACKR3, ADAD2, ADGB, ADPRHL1, ADRB3, AFG3L2, ALB, ALDH6A1, AP1S2, ARR3, ATP1B4, ATP9A, BARX2, BEST1, BFSP2, BMP5, BUB1, C1orf141, C20orf202, C2orf80, C9, CACNA1S, CAPNS2, CBX8,
CCDC9B, CDRT15, CELA3A, CELF1, CEND1, CHCHD1, CHGB, CHMP2A, CHRDL2, CIB1, CIMAP1D, CIMIP1, CLEC12A, CLEC5A, CLIC5, CLNK, COX7B2, CPLANE1, CPNE3, CPZ, CREBZF, CRHBP, CRLS1, CXCL2, CXCR6,
CYP2C19, DCDC1, DDOST, DKK1, DLK2, DLX1, DNAH8, DNAJC10, DPYSL3, DQX1, EDAR, EIF1B, EIF4E2, EME1, EMX2, EOMES, ESAM, ETV2, EXOC3L1, FAM167A, FAM186A, FAM240A, FARP2, FBXO36, FBXO47,
FNDC3B, FOXA2, FOXG1, FRMPD2, GADD45GIP1, GAGE10, GBP6, GCSAM, GFAP, GFI1, GFM1, GIMAP4, GJB6, GLUD2, GNAT3, GPR55, GPR75, GPR83, GPSM1, GUCY1A1, H2AC1, H2AC13, H2BK1, H3-5, HBG2,
HEATR9, HIVEP2, HLF, HMGCLL1, HNF1B, HPGDS, HTR3B, ICAM2, IGFALS, IGFL3, IL1B, IL23A, INSYN2A, IRAK2, JCHAIN, JSRP1, KCNF1, KCTD3, KDM5A, KIF18A, KISS1, KLF1, KLF2, KLK11, KLRK1,
KRT23, KRT80, LANCL2, LARP7, LASP1, LHX4, LMX1A, LRRC14B, LRRC31, LRRC61, LRRN4, MAB21L1, MAGEB3, MAP4K1, MBOAT4, MDFIC2, MEP1A, MNX1, MOS, MS4A15, MSANTD3, MSL3, MSX2, MUC13, MUC15,
MUC16, NACAD, NCBP2L, NDE1, NEU4, NHLRC2, NPFFR1, NPIPA8, NRAP, NSMAF, NT5DC4, NTNG2, NXF2B, OR13G1, OR51L1, OR9A4, PADI4, PAM, PATE3, PAX6, PBX3, PCDHB11, PCNX3, PHF23, PKIB,
PLA2G12B, PLIN1, PODN, POLR3B, PPID, PRG3, PRMT2, PRRG1, PTGS2, RALGDS, RASL11B, RBMS2, RD3, RHBDD1, RNASE11, RNF113B, RP1L1, RYBP, RYK, S100A11, S100G, SAMD11, SAMD4B, SELPLG, SERPINB11,
SETBP1, SETD5, SFTA2, SLC19A3, SLC25A48, SLC39A5, SLC43A1, SLC7A9, SMG5, SMLR1, SNRPA1, SOX1, SPAG16, SPINK4, SPNS3, SPTY2D1, SRGAP1, SSTR5, ST6GALNAC1, STEAP4, STRC, STYXL2, SYNPR, TAF7L, TAF9B,
TAP1, TAS2R46, TBC1D3B, TBX1, TCP11, TEX13D, TGM3, TLR7, TMEM132D, TMEM176B, TMEM238, TMEM254, TMEM9, TMPRSS13, TNFRSF14, TPRG1L, TPRX1, TRAPPC2B, TRPC5OS, TRPM3, TSPAN1, TSPYL4, TTC36, TTLL13, TUBA3E,
UBE2O, UCP3, UFSP1, UGT2A1, ULBP1, UNC13C, USH1G, USHBP1, VGLL2, VMO1, WDR76, WFDC3, XCL2, XCR1, YIF1B, ZC3H12B, ZCCHC12, ZFP57, ZMYM1, ZNF436, ZNF554, ZNF581

Silenced gene: ARPP19
